RG-14620
Homo sapiens, Enrichr library LINCS L1000 Chem Pert Consensus Sigs

Set type: genes differentially expressed after treatment with a drug or compound
Resource: https://maayanlab.cloud/sigcom-lincs/#/Download

Up-regulated or higher (246):
IGSF3, HDHD5, CTNND1, EIF5, MEST, SLC5A6, CALM3, IMPDH2, COMT, RXRA, FIS1, SPINK1, ZG16, PI3, STK10, SMAGP, IGFBP6, SIGMAR1, CAPN15, ASPM, UBE3C, IGF2BP3, ICAM2, NME4, PYCR1,
GUCA2A, OLFML2A, CCNF, DDIT4, BCHE, ARF3, GUSB, GINS1, AKR1C2, SIRPA, MIEF1, APLP1, RNF141, MAD2L1, CEACAM7, SNCA, UCHL1, CADPS2, UGT2B17, PDE4D, NID2, BCAM, EPHB2, SLC16A1, PLAGL2,
DUSP2, PARVB, CDC20, PIR, ASNS, CES1, LDB2, SLC1A3, SNAP25, CHAC1, TMEM176B, NUDT11, UBA1, TNFRSF17, TGFB1, SHC1, LDHB, IPO13, HLA-DRA, SLC2A5, ELANE, FKBP11, PCSK1, KCNJ2, GNAS,
SCG2, TRIM2, ID1, EREG, POGK, PLK1, SMOX, NCAPD2, FMOD, S100P, NKX2-2, MT3, PCOLCE, MAGEA3, SPRED2, MYBPC1, TRIP13, FEZ1, RELN, SORBS3, TAF10, MALL, CA2, NES, OIP5,
CDC25B, SEMA5A, CD14, GGH, PCK1, KLK6, CD248, EPHB3, TROAP, VPS72, RREB1, IVNS1ABP, MAGEA6, LIMCH1, BAG3, ITGAM, AREG, DLD, CLC, GSTA4, TPM4, ENDOD1, PADI2, HPS4, SSH1,
CEACAM6, PRR15L, BTBD2, GRP, KRT81, TNNI1, SKP2, TTF2, PFN2, CSTA, TPST2, S100A9, SPINK2, IER5, RAI14, FABP1, CLCA4, PDGFD, COL5A2, NOTCH3, SERPINB2, VDAC1, AKR1C1, DLGAP5, HEATR1,
RNASE2, SF3A2, ACOX2, HOPX, PTP4A3, NELFCD, JMJD6, SUV39H1, KIF20A, HMOX1, POSTN, MS4A3, OLFML3, ELP1, PCGF1, MAGEA4, GIMAP4, TCTA, FGB, LPAR1, CRABP2, SATB2, COL5A1, CTH, CALML5,
MFAP2, TDO2, JCHAIN, ITPKB, INVS, SPON2, HOXC10, MAGEA12, NR0B1, S100A8, WDR3, CHORDC1, CCNB1, ZDHHC6, IFRD2, CDCA3, AKR1B10, CD36, NCOA6, TNNC1, COL3A1, PADI3, P3H4, CDC42SE1, AGAP1,
NPRL2, PPP1R13B, QRSL1, ADORA2B, CKM, GSR, SLC7A5, RFC5, TP63, HMG20B, RPL29, IRS2, AKR1C3, AADAC, TRIM16, WASF1, ATP1A2, MRPL2, CAD, DEFA4, TPX2, BEX1, B4GALT5, CTSG, CSK,
GRB7, KIF14, PCDH8, DOK5, AZU1, OPN3, IGLL1, AHCY, EPHA3, S100A12, TGM2, PSAT1, DHRS3, CSF2RB, KDM6A, SEC14L1, ESPL1, HAPLN1, PDXDC1, SPR, LMO2

Down-regulated or lower (247):
AAMDC ABAT ACADL ACOT9 ADAMTS1 ADD3 AGTR1 ALCAM ALDH2 ANO1 ANPEP ANXA3 ANXA5 AOX1 ARG2 ARHGEF28 ARL8B ARMCX1 ASRGL1 ATF3 ATP2A3 ATP6V1D AXL BBX BHLHE41
BST2 C2CD2 C3 C7 CCL2 CCL8 CCN1 CCN2 CCR2 CD1A CD1B CD1C CD1E CD2 CD3D CD3E CD59 CD9 CDH1 CDH2 CDK5RAP3 CDKN2A CDS1 CETN2 CGA
CHPT1 CKLF CLDN10 CLGN CLU CNPPD1 COL18A1 COL4A3 CP CPA3 CPB1 CPQ CPVL CRIP1 CTSC CTSO CXCL10 CYCS CYP1B1 CYP4B1 DAB2 DCPH1 DCUN1D4 DDX3Y DEPTOR
DHCR24 DHRS2 DIAPH2 DLK1 DPYSL2 EBP EGR1 EIF1AY ESR1 F2R F2RL1 FADS2 FBN2 FBXO21 FGFR1 FGFR3 FGL2 FOS FOSB FST G0S2 GALNT3 GALNT6 GAS6 GATA3
GEM GK GLIPR1 GMPR GNPTAB GPM6B GPX3 GREB1 GSTM3 HERC5 HERC6 HOMER2 HSD17B11 HSD17B7 HSPB8 ICAM1 IDO1 IFI16 IFI27 IFI44 IFI44L IFI6 IFIH1 IFIT1 IFIT3
IFITM1 IKBKE IKZF1 IL1B IL6ST IL7R INSIG1 ISG15 ISG20 ISOC1 ITPR3 KAZN KCNJ15 KDM5D KLF6 KLHL21 LCK LEPROT LPAR6 LZTFL1 MAL MBP MCTP1 MCUB MICB
MX1 MYCL NANOG NBPF10 NEU1 NPC2 NRIP3 OAS2 OGFRL1 OSBPL3 OTULINL OXR1 PAK1 PBXIP1 PCP4 PDZK1IP1 PEG3 PERP PGGHG PHACTR2 PHC1 PLEKHA5 PLPP1 PLPP3 PLSCR1
PPM1H PROM1 PSAP PSMB8 PXDC1 PXDN RAD51C RBPMS RCBTB2 RDH11 REC8 RGS10 RNF167 RPS4Y1 RRAGC RSAD2 RTP4 RUFY3 S100A2 SAT1 SC5D SCUBE2 SDC2 SDCBP SELENOP
SERPINA1 SERPINA5 SERPINE2 SFRP1 SH3TC1 SLC15A2 SLC44A4 SLC47A1 SMARCA1 SMPDL3A SOAT1 SOCS1 SORL1 SP110 SRPX STAR STAT1 SUB1 SULT1C2 SYNGR3 TACSTD2 TAP1 TBX3 TCF21 TCIM
TEX10 THBS1 TIPARP TJP2 TNFAIP3 TPPP3 TRIM22 TRPC1 TRPS1 TUBA1A TXNIP TYRP1 UCP2 VEGFC VPS4B WFDC2 ZBED2 ZBTB20 ZDHHC11 ZNF160 ZNF226 ZNF721
